Gene list: BRD-K76115264
Species: Homo sapiens
Database: Harmonizome dataset LINCS L1000 CMAP Chemical Perturbation Consensus Signatures
Set type: small molecule perturbation
Association: gene-small molecule associations by differential expression of gene following small molecule perturbation
Measurement: gene expression by L1000 assay

Increased expression (215):
MIA3, LAT2, ZFAND6, SPAG1, GPR137B, TSPYL2, CACNA1D, ZNF200, KCND2, GCH1, GMNN, STIMATE, NAA50, MDH2, SPAG16, N4BP1, IFRD1, SRSF11, GARS1, PHLDA2, DENR, FARP2, PRND, C5orf22, NOL4,
PHTF2, RNF19B, UPK3B, DAAM1, FLRT1, CEP15, ULK2, TRIM33, STRAP, RNF6, TRAPPC2, RAB5A, ERGIC2, WASL, VSIG10, CEP76, GDF15, ASIC2, OTUD3, OSBPL8, GPR17, LPIN2, ZNF419, GOLGA8H, TAX1BP1,
MIR22HG, SLC6A2, DPP6, CHTOP, NGLY1, GOLGA8A, HACD2, GYG1, AKAP7, DEGS1, PPM1B, SHCBP1L, TMEM39A, ZMPSTE24, RECQL, SEC24C, TBK1, ATP2B1, ETNK1, CSPP1, NRBF2, SERPINB7, ATP6AP2, USP32P2, RYR2,
TSNAX, UBAP1, HECTD4, ZBTB11, TOB2, DMTF1, DNAJC6, CSGALNACT2, ARL4A, PRKD1, GAPDHS, HCFC2, ATG14, MNT, ETF1, ICOS, SP2, VPS4B, LGR4, TFRC, GNPTAB, MME, DEDD, RRM2, NDUFB2-AS1,
AKAP10, RORA, PTGER4, BMAL1, SCAMP5, RAE1, USP33, FECH, CENPU, RNF34, ARGLU1, MED8, PASK, MMUT, ORC6, RGS7, KIF3A, SOS2, EP300, TOP2B, LRRC40, AHI1, WDR26, TBL2, PIP4K2C,
SNX10, CADPS2, EIF1AX, ZNF45, ZNF432, STIL, CDC73, ORC5, PYROXD1, LEMD3, B4GALT4, DYNC1LI1, SFT2D2, ACSL1, SEC23B, GABARAPL1, ALOX12, NAPA, PPIE, PTBP2, SNRK, ATG2A, RDH11, ASRGL1, ARHGAP33,
SLC38A1, COIL, UBE2D1, ZCCHC10, ZKSCAN5, NHS, RAP1B, SHOC2, C5AR1, HECA, RAD17, SLC25A4, CYFIP2, GMPR, PIM1, ZSCAN16, CLCC1, ALG13, TRIT1, CD6, CDIPT, SYT17, RWDD2A, INTS6, NPTX2,
VCPKMT, ATG9A, MON2, BMP2K, STXBP3, CFAP69, NMNAT2, MANSC1, KCTD13, GTF2E1, INPP5B, APOD, SGCD, ACSBG2, ZPBP, RAI2, ICE1, CXCL3, FOXJ3, PNMA1, SEPHS2, RFK, CMTR1, KIAA0319, AMPH,
PCLO, OFD1, BRD1, SUPT4H1, MFAP1, GGNBP2, CSRNP2, ELMO2, TM9SF2, OSTM1, EPS15, NAMPT, NEK4, TMEM184C, KDM5C

Decreased expression (219):
ZNF395 ARL4C SEC14L2 HTRA1 FOXC2 FCGRT EMP3 NUDT3 CWF19L1 C5AR2 ZNF385D HTR7P1 THRAP3 ZFHX4 PTPRK FAM215A IGFALS SHB CYP27A1 SMU1 CDK5RAP2 TLX1 DCAF10 STX10 NME4
HHAT SLC2A10 HOXB8 KRT37 CDIP1 NREP H2BC9 CD177 RXRG FARSA THOC6 OTUD7B DLGAP5 RGS19 ZNF219 PPARA ACLY DCAKD AQP6 RAC3 AGL DDR1 MTA2 CRX PRDM9
ETV3 ESPN COLGALT2 SLC52A1 PHAF1 VIM LSM12 POMC APH1A CACNA1E YWHAH AFF3 UCK2 KRTAP1-3 TNK1 MUSK BID IL36R MGAT5 CYTL1 HCRTR1 NTN3 NCBP1 ANXA6 NHERF2
CYP26A1 PDE6A CERS2 GSR PPIB AKT2 SEM1 CAVIN1 TTLL4 SRSF1 P2RX6 SIX1 SOX2 ANGPTL7 DDX31 ANAPC1 FADD KRT6B PGF CTNNA1 HSPB1 FGF17 TBC1D2 DEFA6 ARRB1
AGPS CTSZ PTMS CCND2 RIN3 OR7C1 FNDC3B ABCC6 SOX9 SEPTIN4 PMVK PYCARD FOXD1 IPO13 PIGR MCPH1 SMARCAL1 LYPLA2 HP1BP3 RARA SIX3 SUGCT HYDIN OSBPL7 UNC5B
CYBA SH3PXD2A CHRNE SYNPO AMELY TAFAZZIN ARHGEF40 RFNG GNAT1 WNT5B GUCY2D GCGR CALR METTL8 PRODH BMPR1B GLRA1 EIF2S3 MAGIX FMO3 CABP2 SLC16A8 SMAGP TMEM121 BFSP1
NUBP1 DRD3 MDM4 TEF CAPN2 ARAP1 MDFI KRT16 RETN ITGA2 HBB ITGB1 RANBP1 TTPAL SPRR1B PPIL6 PTPRCAP TET3 BCCIP SLC25A10 KLK15 PFKFB1 SNN ROBO3 B4GALT1
DUSP3 GRK2 KRT35 COL13A1 SUPT20H ADAMTSL2 UGP2 PRKAG2 GPR25 PDCD11 ATF7 MRPS34 EFEMP2 CALML3 OTUB2 PPP2CB SLC16A1 MUC4 PCBP4 S100A7 GLUD2 SLC39A2 MLLT1 C8A CYREN
LPO TBL1XR1 COPZ2 MTNR1B RIPOR1 SCTR DAD1 C11orf16 PARP4 ZNF221 MRC2 DLG1 ROCK2 BMP4 ENDOD1 MYO1B RRP9 ZXDB BMP10
